Set: PRKAR2B
Species: Homo sapiens
Database: Harmonizome dataset CM4AI KOLF21J CRISPRi Gene Perturbation Atlas
Description: protein kinase, cAMP-dependent, regulatory, type II, beta. cAMP is a signaling molecule important for a variety of cellular functions. cAMP exerts its effects by activating the cAMP-dependent protein kinase, which transduces the signal through phosphorylation of different target proteins. The inactive kinase holoenzyme is a tetramer composed of two regulatory and two catalytic subunits. cAMP causes the dissociation of the inactive holoenzyme into a dimer of regulatory subunits bound to four cAMP and two free monomeric catalytic subunits. Four different regulatory subunits and three catalytic subunits have been identified in humans. The protein encoded by this gene is one of the regulatory subunits. This subunit can be phosphorylated by the activated catalytic subunit. This subunit has been shown to interact with and suppress the transcriptional activity of the cAMP responsive element binding protein 1 (CREB1) in activated T cells. Knockout studies in mice suggest that this subunit may play an important role in regulating energy balance and adiposity. The studies also suggest that this subunit may mediate the gene induction and cataleptic behavior induced by haloperidol. [provided by RefSeq, Jul 2008] (NCBI Entrez Gene Database, 5577)
Set type: gene perturbation
Association: gene-gene perturbation associations by differential expression of gene A following perturbation of gene B
Measurement: gene expression by RNA-seq

Increased expression (230):
SCN3B, CD177, PITX2, AANAT, TBX15, CD52, SLC2A5, TMEM276-ZFTRAF1, SLC13A5, CAGE1, PRPH, NPPA, HPCAL4, ADAMTSL2, GUCY1A1, ETV3L, NOX1, PLA2G2C, ODAPH, CATSPERZ, GOLGA6C, CFAP99, SYT5, NAPSA, MYOM2,
GPR26, COL20A1, SLC6A2, PAX3, SH2D6, CD1D, MAP3K7CL, NR0B1, CX3CL1, CYP2E1, CA1, HAS1, ANKRD30B, CLEC2B, ZC3H11B, RP1, ALLC, ANGPTL5, TGM2, TEX38, GPT, GPAT2, MAS1, ABCG4, F7,
TDRD9, GMFG, CCDC38, NPIPA2, TAS2R13, ATP1A4, EIF3CL, OR11A1, ST6GALNAC2, ALX4, PNLIPRP2, ACER1, TMPRSS7, WDR64, XKR3, GCSAM, NIBAN3, HTD2, SPATA31G1, SPMIP10, SPATA31F3, SPMIP7, H2BK1, TMEM225B, TAFA3,
CBLIF, GATA4, OR7D2, MLANA, SCRT2, UROC1, ZBTB16, ERFE, RAB41, OR2A25, MEP1A, SRL, TLR1, APOBEC1, ZG16B, DLK1, MOV10L1, ZAR1L, OOSP1, EXOC3L1, CDK5R2, NPFF, CST11, SLC11A1, SEC14L3,
P2RX1, OR56A3, RGS13, ANTXRL, RGS11, ITGA8, MRLN, TPSG1, CLIC5, SOWAHA, MAGED4B, VWF, C2CD4A, LCT, LYL1, APOC4, SNX31, FAM209A, RSPH10B, GLOD5, ENTPD2, PCDHGA2, BTNL2, ALOXE3, PIH1D2,
POF1B, CST4, GP2, DLX3, ARHGAP20, ATP10B, HSPB2, BPIFB1, SLC38A3, MOS, IFIH1, MYADML2, GBX2, GOLGA8N, UPK1A, PHOX2A, OR14A16, APOL1, TMEM86A, MYLK2, GBA3, TMEM31, DES, PCDHA11, LYZ,
TP53AIP1, AKR1B10, KRT17, ERMN, PCDHGB2, MXRA5, SLC7A14, QRICH2, RGL3, SMAD3, BBS4, EXOSC2, FRAT1, PTH1R, UVSSA, FAM162A, GCNA, AGAP3, LARGE2, CCDC30, MFSD11, FAT1, VCF2, HRC, EFR3B,
UGT8, BUB3, BRCA2, ADGRD1, SYNJ2, SRRM3, CFAP20, TADA2A, GSTM2, C17orf114, DNAJC5G, EYA4, SPON2, TULP2, POU2F3, F13A1, PPARGC1A, PIK3IP1, TP53I3, CORIN, MIER1, WDR55, IGLON5, RAB3A, ATP2B2,
NPIPB2, LTAP1, PEDS1, AIG1, PHF13, TCF19, GNE, CYP19A1, CEP95, NUDT16, CHIC2, SLF2, RUMY2, TIGD2, RAD21L1, WIPF2, RALGPS2, ATPAF1, SUN2, NAA35, CDH23, ERP29, AFG3L2, MRPS30, STRA6,
TJP2, CD36, FSD2, P2RX3, E2F4

Decreased expression (115):
GABRQ, HAS2, PPM1J, ZSCAN31, IPO13, GPR82, RTL4, TNC, TBKBP1, LKAAEAR1, DYNC1I1, IRF2BP2, ANGPTL7, ADRA1D, LTF, MEP1B, CYSRT1, GPR179, FOXN4, TIE1, ARHGDIB, FOXD1, LYST, HCN2, DEGS2,
ZBTB42, SYCP3, APOBEC4, BMP2, CFAP53, BATF2, SLC2A9, CMKLR1, SLC7A9, MINDY4B, WFDC1, TEX46, MAP6, KCNMB1, FBXL22, CDHR4, OPRK1, PVALEF, F10, NPIPB15, KPNA7, ABO, HSH2D, GPHA2, FBXO21,
MLF2, ESRP2, CHD6, LRRC23, SMARCD1, HYAL1, SPDYA, HESX1, NTM, STAC3, SLC10A4, HSPA8, CREBZF, ARPIN, LCTL, POPDC3, CDH18, NEURL2, GPR3, TBCC, ZNG1C, CCR5AS, CALB1, MRM1, PALM2AKAP2,
PLA2G4B, KANSL1, DIS3L, TMOD4, HFE, SCN7A, NKD2, PMEPA1, MARCHF10, FAAH2, SH3GLB1, TMEM222, MRPL4, IER3, ABCB5, SPART, HCN4, STYK1, RPGRIP1, ZNF624, BLTP3A, CPNE2, STXBP5, SUPT4H1, VASH2,
ARSD, ZNF486, LENG8, ISOC1, PCDHA1, FRYL, AARS1, NCOA7, PTK7, WDR49, CD81, PRKAR2B, HGH1, STMN2, WDR5
